RPS6KB2 knockdown 96h HEPG2
Homo sapiens, Enrichr library L1000 Kinase and GPCR Perturbations

Set type: genes differentially expressed after knockdown, knockout, mutation or overexpression of the named gene
Resource: https://clue.io/

Up-regulated or higher (300):
HS6ST1, PIAS1, TRPV5, SLC2A6, SLC30A1, SPG11, CSF1, OR52A1, CNGA1, GNRH1, CRYGA, DHODH, COQ9, FUT9, UFC1, CCN6, NPVF, CD1A, MSMB, ARHGAP1, CFLAR, PLA2R1, CDH12, FLJ20712, ZNF552,
ZNF440, ASMTL-AS1, DUS2, IFT38, OPA1, WNT5A, GPR75, RFX1, STRN, TRAP1, OSBPL7, CENPM, RASGRF1, COX16, SLC6A12, KCNE2, CAT, C10orf95, SLC23A2, POU6F2, ICOSLG, TBXA2R, SIK2, PRR3, IFT27,
GPC1, TMEM8B, CDK10, FLJ42627, SMO, LILRA1, ZNF471, ARHGEF11, GAST, BHMT2, DYRK2, IDH1, RAPGEF1, RUNX1T1, CORO1B, PON1, KRT38, NAA40, OPRL1, RPS8, COL9A2, FKBP4, USP46, IGHG1, BPI,
KANSL3, ZNF770, MYOM1, GPC5, CA7, PPT1, TOP3A, CEP41, TEX41, SORBS3, DECR2, MMP17, C2, TRIM16, SYT12, LIMK2, MRS2, EML2, WWOX, ZSCAN32, ZNF337, GPLD1, GP5, EHHADH, SCAND2P,
AZGP1, MCM3AP, ZNF518A, C8G, TMEM151B, WDR11, RPL13, FAM20B, CERT1, DCTN1, RPL18, PRKAG2, SPIDR, ADGRB3, UBA6, INPP4A, E2F4, PLA2G2F, KIR2DS1, KCND3, THAP3, DIXDC1, SLAMF7, SLC2A9, GPR21,
SHBG, ZNF322P1, MYO15A, DPP6, BOLA1, FRAS1, DNM1, FAM76A, RAB4B, PCDHGA10, KIR2DS4, CSH2, ERCC6L, SNX5, FAM90A1, B3GALT1, CYP2D6, ATXN8OS, MZB1, PGAP4, TP53TG1, NCBP1, IL12RB1, HCG9, PSG4,
TOX4, HDAC3, INSL5, KIAA0509, ADTRP, CAV3, CIITA, FBXO11, RGS13, APOM, MATR3, MASP2, MCF2, DENND2A, CA5B, INSIG1, HADHB, LCN2, ATN1, FUBP1, AHDC1, SLC7A2, GTF2H2B, ARAP2, ZNF304,
CSH1, NPM1, TBL1Y, ELOVL5, DRC4, SCLY, CXCR5, EBP, DIPK2B, IFT81, KLF8, ATP1A2, MASP1, F9, GRM5, CD1C, SETDB1, TMEM80, CACNA1C, LRTM1, ZNF287, LRRN2, LRRC19, TMCC1, TTPA,
THNSL1, VASH1, THG1L, ATF7IP, MAP1A, PSG6, LOC100128640, DRG2, GRM4, CPS1, NXPH3, NEU3, GIMAP4, ZNF224, AKT2, HSPB3, HNRNPK, PSME3IP1, LOC441601, GPR88, GGCX, TRIM25, TPD52, CBL, RAX,
CRACDL, CES2, MSANTD2, NEUROG3, MTTP, MS4A5, CEP83, PTPRN2, NRSN2, PKD1L1-AS1, PRR34, ZNF221, ACVRL1, PPBPP2, MRNIP, RSU1, GNRHR, FGF21, CCZ1, MBTD1, ZNF133, ZNF264, UPF1, CSHL1, PHEX,
UPK2, AOX1, ZNF839, B3GALT5, RPE65, GUSBP11, FMO4, RPL5, ZNF613, ONECUT1, CISD1, TSNAXIP1, SLC1A3, PCDHA9, PFDN4, PDZD2, LRPPRC, PTPRK, ZNF334, GSTM4, DNPEP, ATG12, OR1D2, ZW10, NAGA,
HAO1, ERN1, SLC22A7, BRSK2, GFER, BTK, METTL8, GEMIN8, ALDH3A2, ERCC4, CASP10, LMAN1L, PDGFD, MIR600HG, AJAP1, F11R, FAIM, CHAT, WDR7, C2orf72, NXPH4, INTS3, RPL30, TMEM74B, PMFBP1

Down-regulated or lower (300):
AAR2 AARSD1 ACOXL ACTG1 ACTR1A ADAMTS6 ADGRE5 ANKRD40 ANP32A-IT1 ANXA2P3 AOC2 AP5S1 AREL1 ARHGAP28 ARHGEF2 ARL8B ARPC5 ASB8 ASMT ATF1 ATP8B3 B4GALT1 BBS4 BFSP2 BMS1
BRD8 CAMK2A CCDC134 CCDC40 CDC14B CDC25A CDC27 CDC42 CDK5RAP1 CEMIP2 CFL1 CHST3 CIAPIN1 CKAP5 CLDN16 CLIP4 CLTC CNTN6 COA1 COIL COL19A1 COX11 CRCT1 CRYBB3 CRYBG2
CUEDC1 CXADR CYP2A7P1 DCAF7 DDX23 DDX46 DDX50 DHX38 DHX8 DLGAP1 DNAAF5 DNAJC12 DNAJC8 DNAJC9 DR1 DYRK1A EDNRB EFCAB11 EIF4G2 ELOVL1 EMP1 ENDOU EPHA5 EPHX3 EXOSC9
EZH1 FAM110D FAM149A FAM222B FAM234B FASTKD2 FEZF2 FGF8 FKBP1A FOXC2 FOXL1 FZD8 GABRB3 GAPVD1 GATA3 GBA1LP GEMIN2 GGA3 GIPC1 GIPR GLRA1 GNAS GP6 GPX5 GRAP2
GRHPR GRIA3 GRIP1 GTF3C1 GTPBP4 GUCA1B GYPA GYPB GYPE H2BC3 HARS1 HCN2 HCRT HDAC7 HOXD12 IBSP IDS IFI35 IFNA2 IL33R INTS15 ITGA5 JPT1 KCNK7 KCTD2
KHDRBS1 KIF5A KLHL35 KPNA1 KPNA3 KRT8P12 LARP4 LDAF1 LDHC LIMK1 LINC01565 LMCD1 LMO7 LOC57399 LRRC8E LUC7L LYRM2 MAP4K2 MAPK1IP1L MAPK8IP1 MAPKAPK5-AS1 MED8 METTL1 METTL3 MFAP1
MINK1 MKRN7P MMP20 MNAT1 MRE11 MXRA8 MYLK3 NACA2 NALF1 NELL1 NIN NKX6-1 NME1 NOP16 NPAS1 NPY2R NR2E3 NUDCD3 NUDT7 OPRD1 OR2H2 OR3A2 ORC5 P3H4 PA2G4
PARVB PCNX4 PCSK2 PDE6H PHC2 PIGF PIK3CB PIP4K2C PLCG1 PLEKHA1 PLIN2 POU3F3 PPP2R5A PPP4R1 PRDM8 PRPH PRSS21 PRSS22 PSMA7 PSMC4 PSMD11 PSME3 PTPA PTTG1IP RAB5A
RAB8B RAD51B RANBP10 RANGAP1 RASL10A RBM15 RBM5 RIN2 RIOK3 RIT1 RNF126P1 RNF40 ROS1 RPL22 RPL41 RPS15 RPS20 RPS21 RPS24 RUFY3 S100A13 S100A3 SERGEF SHOC2 SIGLEC8
SIX5 SLC25A12 SLC34A2 SLC39A1 SLC49A3 SLC4A2 SMAD2 SMG5 SNRNP70 SNRPD1 SNRPF SNTB2 SNW1 SNX11 SOX14 SPAG9 SPMAP2 SQOR SQSTM1 SRSF6 ST8SIA2 ST8SIA5 STX2 SYCP1 TAS2R9
TBC1D19 TBC1D29P TBR1 TDG TIMM23 TLX2 TMEM11 TMEM238L TMEM43 TMEM9B TMPRSS11D TNK2 TOM1 TP53AIP1 TRAV8-3 TRIB1 TRIB3 TRIP4 TRIT1 TSSC4 TTC4 TUB TUBA3D TUBD1 TUSC2
UBAP2 UBE2B UBFD1 UBL4A UBXN6 USH2A UTP18 VCP VENTXP1 VWA1 WAC WDR59 WNT4 XPA YAF2 ZAP70 ZDHHC3 ZNF174 ZNF280A ZNF3 ZNF550 ZNF557 ZNF821 ZPR1P1 ZSCAN16
